Organism: Homo sapiens
Source: Enrichr library LINCS L1000 Chem Pert
Set type: genes differentially expressed after treatment with a drug or compound
Resource: https://clue.io/

Up-regulated or higher (47):
- CASP10 (caspase 10)
- NR0B2 (nuclear receptor subfamily 0 group B member 2)
- KHDRBS3 (KH RNA binding domain containing, signal transduction associated 3)
- CASKIN2 (CASK interacting protein 2)
- KANSL1L (KAT8 regulatory NSL complex subunit 1 like)
- ATAD2 (ATPase family AAA domain containing 2)
- AAK1 (AP2 associated kinase 1)
- HSPH1 (heat shock protein family H (Hsp110) member 1)
- C2orf68 (chromosome 2 open reading frame 68)
- HSP90B1 (heat shock protein 90 beta family member 1)
- KAT7 (lysine acetyltransferase 7)
- IGHM (immunoglobulin heavy constant mu)
- PPCDC (phosphopantothenoylcysteine decarboxylase)
- BAZ2A (bromodomain adjacent to zinc finger domain 2A)
- MELK (maternal embryonic leucine zipper kinase)
- DICER1 (dicer 1, ribonuclease III)
- ASMT (acetylserotonin O-methyltransferase)
- ARL6IP4 (ARF like GTPase 6 interacting protein 4)
- DCAF11 (DDB1 and CUL4 associated factor 11)
- PRPF18 (pre-mRNA processing factor 18)
- C2orf72 (chromosome 2 open reading frame 72)
- NR0B1 (nuclear receptor subfamily 0 group B member 1)
- PHGDH (phosphoglycerate dehydrogenase)
- SYNGR3 (synaptogyrin 3)
- APOOL (apolipoprotein O like)
- ABI2 (abl interactor 2)
- ANKRD12 (ankyrin repeat domain 12)
- EIF4B (eukaryotic translation initiation factor 4B)
- AASS (aminoadipate-semialdehyde synthase)
- CLN3 (CLN3 lysosomal/endosomal transmembrane protein, battenin)
- ATF4 (activating transcription factor 4)
- PRY (PTPN13 like Y-linked)
- PTK2B (protein tyrosine kinase 2 beta)
- DNTTIP2 (deoxynucleotidyltransferase terminal interacting protein 2)
- AKAP13 (A-kinase anchoring protein 13)
- AMZ2 (archaelysin family metallopeptidase 2)
- AMT (aminomethyltransferase)
- CENPN (centromere protein N)
- ZNF586 (zinc finger protein 586)
- NR2F6 (nuclear receptor subfamily 2 group F member 6)
- PNLIPRP2 (pancreatic lipase related protein 2 (gene/pseudogene))
- DLG1 (discs large MAGUK scaffold protein 1)
- EPB41L2 (erythrocyte membrane protein band 4.1 like 2)
- RARB (retinoic acid receptor beta)
- POLD4 (DNA polymerase delta 4, accessory subunit)
- EP300 (EP300 lysine acetyltransferase)
- LOXL1 (lysyl oxidase like 1)

Down-regulated or lower (44):
ABCD3, ABCE1, AKAP13, AMDHD2, ANK1, APBA1, API5, AURKA, BBS4, C1orf35, CAPG, CAPRIN1, CCNC, CEP135, CLN3, CMAS, CYSLTR2, DENR, DGCR6L, EPB41L1, GM2A, GOLGA1, HNRNPH2, IL17RC, KCNA2,
KCNK5, KLHDC8A, KLHL26, KLK13, L1CAM, LDB3, MFNG, NALF2, NR3C1, PGM5, PHKB, PIK3C2B, RASGRF1, SMYD3, SYNRG, TAPBPL, TAX1BP1, TMEM97, ZNF821

Gene list: CPC006 HCC515 6H-isoliquiritigenin-10.0
